# ginkgolide A-3260

Organism: Homo sapiens
Source: Harmonizome dataset CMAP Signatures of Differentially Expressed Genes for Small Molecules
Set type: small molecule perturbation
Association: gene-small molecule associations by differential expression of gene following small molecule perturbation
Measurement: gene expression by microarray

Increased expression (98):
SPN, PLK3, XRCC4, TMPRSS6, WDR59, CYP20A1, UGT2B15, SLC25A16, IRF9, SUGP1, NEDD9, PLA2G3, IFITM1, PCSK6, DCAF15, RABEP2, PMS2P2, LOC729164, PLAU, RGS12, DIO2, CPNE7, NUMA1, RIN3, EDA,
IFI6, RND1, ABI2, IFI27, CDC42BPA, CALML3, A1CF, EFR3B, CFHR2, INPP5J, FAS, NPY, OAZ3, FLT4, SCAND2P, CACNA1I, MAPK8IP3, ATP7A, OXCT2, RAB30, PPIL2, TKTL1, ALOX5AP, SQSTM1, MAK,
SYN2, USP46, CHRNB2, DES, PPP2R3B, AKT3, LOXL3, GIT1, FOSL2, MAP3K6, LLPH, SYT12, NPY4R, KCNMB1, PSG9, PPARD, NEURL1, VWA5A, PON1, ECE1, ZEB1, DAPK2, CARD14, LRRC15, MX1,
TAP2, MDM2, DEPDC5, RASAL2, ITGB3, OR1D2, MUC3B, MUC5B, NOP16, CLTC, RIMS3, DAG1, FOXRED2, B3GNT4, GULP1, ATP1A2, ZFPL1, TNFRSF13B, MED25, RPLP2, TAF1, SERPINB13, RPL10L

Decreased expression (99):
- ABHD3 (abhydrolase domain containing 3, phospholipase)
- ACSS3 (acyl-CoA synthetase short chain family member 3)
- AGPAT3 (1-acylglycerol-3-phosphate O-acyltransferase 3)
- ALKBH4 (alkB homolog 4, lysine demethylase)
- ARHGEF18 (Rho/Rac guanine nucleotide exchange factor 18)
- ASPHD1 (aspartate beta-hydroxylase domain containing 1)
- ATG9A (autophagy related 9A)
- ATP11B (ATPase phospholipid transporting 11B (putative))
- ATP13A2 (ATPase cation transporting 13A2)
- ATP8B1 (ATPase phospholipid transporting 8B1)
- BAHD1 (bromo adjacent homology domain containing 1)
- BCL7B (BAF chromatin remodeling complex subunit BCL7B)
- BCL9 (BCL9 transcription coactivator)
- CAMK1 (calcium/calmodulin dependent protein kinase I)
- CAMKMT (calmodulin-lysine N-methyltransferase)
- CAPN15 (calpain 15)
- CBX4 (chromobox 4)
- CCDC88C (coiled-coil and HOOK domain protein 88C)
- CCZ1B (CCZ1B vacuolar protein trafficking and biogenesis associated)
- CEP72 (centrosomal protein 72)
- CHPF (chondroitin polymerizing factor)
- CRY2 (cryptochrome circadian regulator 2)
- CSTA (cystatin A)
- CUEDC1 (CUE domain containing 1)
- CWF19L1 (CWF19 like cell cycle control factor 1)
- DNAAF2 (dynein axonemal assembly factor 2)
- DNAL4 (dynein axonemal light chain 4)
- ELMO3 (engulfment and cell motility 3)
- EXTL2 (exostosin like glycosyltransferase 2)
- FBRS (fibrosin)
- FBXL6 (F-box and leucine rich repeat protein 6)
- FBXO31 (F-box protein 31)
- GBF1 (golgi brefeldin A resistant guanine nucleotide exchange factor 1)
- GFPT2 (glutamine--fructose-6-phosphate transaminase 2)
- GINS4 (GINS complex subunit 4)
- GMIP (GEM interacting protein)
- GNB1L (G protein subunit beta 1 like)
- GPR87 (G protein-coupled receptor 87)
- GUSBP3 (GUSB pseudogene 3)
- HMGXB3 (HMG-box containing 3)
- HTR1E (5-hydroxytryptamine receptor 1E)
- IGSF1 (immunoglobulin superfamily member 1)
- IL4R (interleukin 4 receptor)
- IRAK4 (interleukin 1 receptor associated kinase 4)
- KCNMB3 (potassium calcium-activated channel subfamily M regulatory beta subunit 3)
- KDM5C (lysine demethylase 5C)
- KIFC1 (kinesin family member C1)
- KLHL12 (kelch like family member 12)
- LCP1 (lymphocyte cytosolic protein 1)
- LMNB1 (lamin B1)
- LRP5 (LDL receptor related protein 5)
- LY6D (lymphocyte antigen 6 family member D)
- MAN2C1 (mannosidase alpha class 2C member 1)
- MINDY1 (MINDY lysine 48 deubiquitinase 1)
- MISP (mitotic spindle positioning)
- MTCL1 (microtubule crosslinking factor 1)
- MTERF4 (mitochondrial transcription termination factor 4)
- MUM1
- NDE1 (nudE neurodevelopment protein 1)
- NDRG4 (NDRG family member 4)
- NECAP2 (NECAP endocytosis associated 2)
- NLK (nemo like kinase)
- NUBPL (NUBP iron-sulfur cluster assembly factor, mitochondrial)
- OR7E47P (olfactory receptor family 7 subfamily E member 47 pseudogene)
- PIM1 (Pim-1 proto-oncogene, serine/threonine kinase)
- PLA2G10 (phospholipase A2 group X)
- PLEKHF1 (pleckstrin homology and FYVE domain containing 1)
- PLEKHM2 (pleckstrin homology and RUN domain containing M2)
- PNPLA6 (patatin like domain 6, lysophospholipase)
- PRSS22 (serine protease 22)
- RASAL1 (RAS protein activator like 1)
- RNF122 (ring finger protein 122)
- RPRD2 (regulation of nuclear pre-mRNA domain containing 2)
- SCAI (suppressor of cancer cell invasion)
- SLC36A1 (solute carrier family 36 member 1)
- SLC37A1 (solute carrier family 37 member 1)
- SLC9A2 (solute carrier family 9 member A2)
- SMPD2 (sphingomyelin phosphodiesterase 2)
- SMTN (smoothelin)
- SNHG20 (small nucleolar RNA host gene 20)
- SPIDR (scaffold protein involved in DNA repair)
- TAF1A (TATA-box binding protein associated factor, RNA polymerase I subunit A)
- TESC (tescalcin)
- TIMM50 (translocase of inner mitochondrial membrane 50)
- TNKS2 (tankyrase 2)
- TOPORS (TOP1 binding arginine/serine rich protein, E3 ubiquitin ligase)
- TRAIP (TRAF interacting protein)
- UNKL (unk like zinc finger)
- VWA1 (von Willebrand factor A domain containing 1)
- WDR76 (WD repeat domain 76)
- YJU2B (YJU2 splicing factor homolog B)
- ZBTB3 (zinc finger and BTB domain containing 3)
- ZBTB48 (zinc finger and BTB domain containing 48)
- ZNF16 (zinc finger protein 16)
- ZNF468 (zinc finger protein 468)
- ZNF571 (zinc finger protein 571)
- ZNF580 (zinc finger protein 580)
- ZNF652 (zinc finger protein 652)
- ZNF778 (zinc finger protein 778)
